Organism: Homo sapiens
Source: Enrichr library RNAseq Automatic GEO Signatures Human
Set type: genes differentially expressed between conditions of a GEO RNA-seq study

Up-regulated or higher (250):
ACTR3, ADAM17, ADGRD1, ADORA2A, AKT1S1, AMPD3, ANPEP, ARHGAP24, ARHGAP31, ARHGEF10L, ARL8B, ATF5, B4GALT1, B4GALT5, BATF, BCL2, BID, BMAL2, BTBD19, BTG1, BTG2, BTG3, C17orf58, CAMSAP2, CASP7,
CCDC57, CCL20, CCL22, CCL3, CCL4, CCL4L2, CCL5, CD300E, CD40, CD48, CD58, CD70, CD83, CDC42EP3, CDK16, CFAP46, CHST7, CLCF1, CLIC4, COXFA4L3, CRIM1, CXCL1, CXCL2, CXCL3, CYBB,
CYP7B1, DACT3, DCUN1D3, DNAI3, DOT1L, DRAM1, DTX4, DUSP5, DUSP8, EED, EHD1, EPOP, ESPL1, ETV3L, FFAR2, FGR, FKBP5, FMNL3, FNIP2, FSCN1, FSD1L, FUT4, FXYD2, FXYD6, G0S2,
GBP1, GCH1, GCNT4, GJB2, GP1BA, GRHL1, GTPBP2, HIP1, HIVEP2, HMGN2P46, ICAM1, IFIH1, IKBKE, IL1A, IL1B, IL1RAP, IL2RA, IL4I1, IL6, IL6R, IL7, IL7R, INHBA, IRAK2, IRAK3,
KCNA3, KMO, KYNU, LAMB3, LAYN, LHFPL6, LHX2, LIMA1, LIMS1, LINC03040, LONP1, LRRC32, LTA, LYN, MAFF, MAFG, MALL, MCOLN2, MCTP1, MED13L, MFSD2A, MLLT6, MMP19, MREG, MSANTD3,
MSC, MYO1E, NABP1, NCK2, NEBL, NECTIN2, NFAT5, NFKB1, NFKB2, NFKBIA, NFKBIZ, NINJ1, NPLOC4, NUP188, NUP58, OASL, ORAI1, OTUD4, P2RX4, P2RX7, PATL1, PIK3R5, PIM2, PLAUR, PLEK,
PLK3, PLXNA1, POU2F2, PPFIBP1, PPTC7, PRKCD, PSMA6, PTGER4, PTGS2, PTP4A3, PTPRJ, RAPGEF1, RASA4B, RASGRP1, RASSF2, RBMS1P1, REL, RELB, RFTN1, RGL1, RGS1, RHBDF2, RHOF, RHOQ, RNF19A,
RP11-155G14.5, RP5-850E9.3, S100A9, SC5D, SCARF1, SDC4, SEC24A, SELENOI, SGPP2, SGTB, SHF, SIRPA, SKIL, SLAMF7, SLC11A2, SLC16A3, SLC2A3P1, SLC2A6, SLC39A8, SLC41A2, SLC43A3, SLC7A11, SLFN5, SMAD3, SMS,
SNN, SNX9, SOCS3, SOD2, SRC, ST3GAL2, STX11, TAGAP, TBC1D17, TFEC, TICAM1, TLR2, TMEM138, TMEM88, TNF, TNFAIP2, TNFAIP3, TNFAIP6, TNFRSF18, TNFRSF4, TNFSF9, TNIP1, TNIP2, TNS3, TP53BP2,
TRAF1, TRAF3, TRAF3IP3, TRIB1, TRIM16, TRIP10, TTYH2, TXN, UBE2E1, UGCG, USP12, USP6NL, VAV2, WARS1, WDFY2, WDR83, WNT5A, WTAP, ZBTB17, ZC3H12A, ZC3H12C, ZHX2, ZMIZ2, ZNF267, ZSWIM4

Down-regulated or lower (250):
GARNL3, CASP2, ROGDI, KIFAP3, RGS14, ADAMTS5, TOP1MT, TK2, CAMK2G, DYNC2LI1, TSHZ1, ECHDC1, RP11-235E17.2, SNX18, MARVELD1, HS2ST1, RNF13, CHEK2, MSH2, SULT1A3, ASB13, OSBPL5, BBS2, UNG, C1RL,
GIT1, RERE, ABTB1, APPL2, CKAP2, ZBTB12, FOXRED2, HDAC5, KATNB1, TTC7A, CD33, MXD4, HIRIP3, MCM3, NATD1, TYSND1, ZNF362, GLCE, CDCA7L, FAABTP, KLF4, IGF1R, CLIP2, ACP5, BRD3,
GIMAP2, EHMT2, RASGRP2, IFT140, RAB3D, POLD1, MAP6, GFRA2, THYN1, EEIG1, CHN2, MIPEP, FYB1, RNF125, PCMTD2, CNPY4, KCTD15, SLC45A4, POLR3GL, DAAM1, ALAD, PINK1, HMGB2, P2RY11, EPOR,
CLEC2B, FAM90A1, CCDC112, KIF20B, HES6, MFSD6, DBP, MPG, SOX12, REEP4, EPAS1, CITED2, C11orf21, XYLT2, CDK5, PSRC1, MS4A4A, LRFN4, FBXO32, ADH5, KIF3C, PLCB2, SIMC1, MANBA, WNT5B,
TST, SPSB3, TRAM2, DEF6, RHOB, GIMAP1, GALK2, AMDHD2, CTNNAL1, FES, SH3BP4, MCM6, ISCA1P1, ADISSP, CTDSPL, NAPSB, PTGFRN, MS4A6A, ABAT, MAP2K5, KIF22, NAPRT, SSBP4, COL18A1, SNX30,
BTN3A1, MAPRE2, INPP5D, FLOT2, ALDH9A1, PALD1, GRK5, MAP3K5, ACAT1, KIZ, TEX264, TACC3, PTPRA, MAP2K6, FCHO1, AQP3, GIMAP1-GIMAP5, ACSF2, VSIR, CPT1A, MTAP, PSIP1, ZFYVE19, FAXDC2, ARHGAP11A,
SPATA7, CREB3L4, AFMID, PARP1, RCAN3, FRAT1, PCYOX1L, PEX5, TMTC4, LRRC45, PDK4, HAUS4, FLI1, PEAK3, ITGB5, XKR3, OPRL1, HDAC9, TCAF1, LINGO3, ZHX3, MNDA, B4GAT1, PRPS2, PAQR4,
EXOC6, LPCAT4, CENPU, CHST13, NHERF1, NASP, CYB5R1, CENPF, C10orf105, ZMYM3, GPD1L, MIS18BP1, RTL5, ABCG1, IRAG2, FRAT2, VSIG10, IDH1, LZTFL1, CALCOCO1, PRKACB, PDLIM2, SLC46A1, ELL3, MPST,
CD302, ZNF641, TTC8, BRD3OS, YPEL1, CAT, FRMD6, LEPROTL1, B3GLCT, CCDC28A, ZC2HC1A, C21orf58, INSR, SAMHD1, SLC27A1, NFE2, TMEM87B, SPECC1, UNC5B, PDK2, FECH, RPS6KA4, DGKZ, CARHSP1, ULK1,
ADORA3, TBC1D15, YPEL3, SMARCA2, TMED8, NMNAT3, SPINT1, IRS2, PTPN18, TMT1A, ZNF491, CALM2, OSBPL7, ABHD15, MAP3K3, CPPED1, CLEC3B, PHETA1, HADH, MAN1B1, COQ8A, MCM4, TBC1D9, TSC22D1, CNOT8

Gene set: Dcs Hmgn1 N1 R848 GSE121607 1
Study: GSE121607
